Set: BC-69-CQ95_0.1uM
Species: Homo sapiens
Database: Harmonizome dataset NIBR DRUG-seq U2OS MoA Box Gene Expression Profiles
Description: Dose=0.1uM (Novartis)
Set type: drug perturbation
Association: gene-drug perturbation associations by differential expression of gene following drug perturbation
Measurement: gene expression by RNA-seq

Increased expression (1):
- S100A11 (S100 calcium binding protein A11)
